CPC013 PC3 24H-BRD-K48950795-10.0
Homo sapiens, Enrichr library LINCS L1000 Chem Pert

Set type: genes differentially expressed after treatment with a drug or compound
Resource: https://clue.io/

Up-regulated or higher (81):
ARID1A, HLA-DRA, ATXN10, KHDRBS3, ADH5, APOE, ZNF148, PTK2B, PNLIPRP2, FAM234B, OR2B2, C1QA, HNRNPH3, BAZ2A, PRY, ITSN1, NPAS1, ISYNA1, L1CAM, CACNG5, EPS8, MRPL15, PMPCA, CAPN10, IGFBP1,
KAZN, CASP1, KIF18B, ST3GAL6, ANXA11, LEPR, AHCYL2, PMP22, MGRN1, POGLUT2, AOX1, LOX, ATXN2L, CALU, ADAR, CAMK2B, CORO1A, NPAS2, CACNG4, SRCAP, DCAF6, NOX4, TMEM97, GCAT, CAPRIN1,
PHGDH, BBIP1, PTPRC, MRPL33, EPS8L1, IL17RC, KAT7, KCNQ2, NPRL3, NR2E3, NEU2, RARB, CAPN9, TBC1D1, ITGB3, CYP2E1, CNMD, TCF21, CEP104, NPBWR2, AP1S1, TMEM230, CRIM1, NR2F6, C1QB,
PTPRO, AAK1, STUM, GYPA, CRBN, EIF1AX

Down-regulated or lower (20):
ARID4B, BMP1, C2CD2, CADM4, CARD10, CDHR5, COG7, DDX3X, DUSP4, DYRK1B, FOXG1, GMIP, HRH3, KCNK15, MAPKAPK2, NPRL2, OPLAH, TMCO1, TOP2A, TSPAN6
